MRPL20
Homo sapiens, CM4AI KOLF21J CRISPRi Gene Perturbation Atlas, Harmonizome

Up-regulated genes (249):
HS3ST6, OR51A4, TRAF6, SDR9C7, FMOD, CIMIP6, TMEM134, IP6K3, TTC9B, PTPN20, PRG4, STC1, CFAP61, SIM1, MUC22, RHAG, LAGE3, HLA-DPA1, HAO2, PRORP, ATOH1, ABCA4, MAP7D2, EIF4E1B, IGF2BP1,
SLC22A6, TEX35, GRAMD1B, ADRB2, MPO, CELA1, NMUR1, GMNC, SPHK1, FPR2, TMEM100, LIPF, NPR3, NR4A3, MYADM, TAFA3, MGAT3, LRRC73, TPPP3, FOLR3, ADRB1, TDRD9, SSTR1, EPCIP, TEX46,
CCDC166, UNC13C, STK39, FMNL2, BARHL1, TJP2, PAX7, GPR12, DMRTC1B, SNIP1, STPG3, HTR3C, ZHX3, GALNT15, CABCOCO1, CD80, CD3G, CCDC110, UBE2H, R3HDM1, GH1, EPX, CENPO, ISLR2, PDE1C,
IL5RA, NPIPA3, DNAJB7, CELF6, AGTR1, SPDYE9, SPATA31E1, ZACN, SLC6A12, ESPNL, PRICKLE4, TRIM35, SLC14A2, LRRTM4, CNOT10, CCDC92B, LYL1, SCAF8, CIMAP1D, SIX3, LCN12, H2BW2, HEATR5A, MYOM2, TNFRSF10A,
GPR132, B3GLCT, OR10A3, CD226, ACTR1B, DNASE2B, ANXA2R, RTL5, KCNJ15, SLITRK2, CRB1, AKNAD1, WFDC11, MIP, RGS21, DUSP8, DCT, BCL9L, HBA2, UBE2U, EXOC2, SELPLG, LY6G6D, GALR3, TMEM40,
TMEM114, CHI3L1, LGALS2, CD93, LY96, SDSL, SLAMF6, ANKRD30B, VAV1, RHCG, PMP2, DDX53, CIMIP4, RAB10, GNG12, IFIT1B, CACNA1S, KDM4B, EZHIP, QSER1, ZBTB5, MEOX1, CD300E, PCDHB11, HDC,
PTHLH, TRPV5, MCPH1, RSPO3, TTC24, ZNF511, TSPO2, SCGB3A1, AGO3, ANKRD2, SIRPG, PAX2, CMPK2, SPEF1, KCNH7, HIGD2B, TAL1, DNAI7, CARF, CDHR5, EYS, PTK6, SEMA4D, SMIM39, ATR,
HBA1, SPAG8, SLC25A12, TOX3, CFAP157, DGCR6, TRMT10A, IHO1, ZNF831, STRN4, AKR1B15, SLC18A3, POF1B, NPIPB8, SERPINB3, SEC23IP, CXCL2, GJB3, TEX9, MAGEA2B, ASB4, BTN1A1, ANXA8, NRIP3, TTR,
RBM23, NAA11, FHL5, OPN1SW, PIGN, CST1, C2CD4A, SFTPA2, FBXO47, TRPA1, ANGPT1, COX7B2, FRG2C, KCNH2, KLK10, MYOZ2, DEPP1, RBP4, DOK2, UGT2A1, H4C13, HLA-DOA, TSSK4, TMEM185B, CFAP97D1,
ONECUT3, ZNF557, DNAAF8, PODN, GPR85, LMAN1L, MLC1, MRM2, MUC17, NPAS4, DUOX2, SLC30A2, PPY, ACKR5, SCGN, TNFRSF6B, AKR7A3, EXTL1, NTRK1, CDH5, CER1, KDR, TUBGCP5, TEX12
